Organism: Homo sapiens
Source: Enrichr library LINCS L1000 Chem Pert
Set type: genes differentially expressed after treatment with a drug or compound
Resource: https://clue.io/

Up-regulated or higher (8):
AKAP13, BRD3OS, CEP97, LSM14A, MARS1, MYG1, OLFML2B, ZNF10

Down-regulated or lower (4):
COG7 PLXNA1 RGS5 TMCO1

Gene set: CPC001 VCAP 6H-ici-185,282-10.0
